Organism: Homo sapiens
Source: Enrichr library Proteomics Drug Atlas 2023
Set type: proteins whose abundance changes after treatment with a compound
Resource: https://www.nature.com/articles/s41587-022-01539-0

Up-regulated or higher (148):
- ACSS2 (acyl-CoA synthetase short chain family member 2)
- ACVR1B (activin A receptor type 1B)
- ADGRG1 (adhesion G protein-coupled receptor G1)
- AKR1C2 (aldo-keto reductase family 1 member C2)
- APLP2 (amyloid beta precursor like protein 2)
- APOB (apolipoprotein B)
- APOE (apolipoprotein E)
- APP (amyloid beta precursor protein)
- AREG (amphiregulin)
- ATF3 (activating transcription factor 3)
- B4GALT5 (beta-1,4-galactosyltransferase 5)
- BMERB1 (bMERB domain containing 1)
- BMPR1A (bone morphogenetic protein receptor type 1A)
- BTBD3 (BTB domain containing 3)
- CALCOCO2 (calcium binding and coiled-coil domain 2)
- CCDC158 (coiled-coil domain containing 158)
- CCPG1 (cell cycle progression 1)
- CD55 (CD55 molecule (Cromer blood group))
- CD81 (CD81 molecule)
- CDKN1A (cyclin dependent kinase inhibitor 1A)
- CDKN1B (cyclin dependent kinase inhibitor 1B)
- CLDND1 (claudin domain containing 1)
- CLK1 (CDC like kinase 1)
- CLK4 (CDC like kinase 4)
- COL14A1 (collagen type XIV alpha 1 chain)
- CRIM1 (cysteine rich transmembrane BMP regulator 1)
- CTSL (cathepsin L)
- CYP51A1 (cytochrome P450 family 51 subfamily A member 1)
- DDR1 (discoidin domain receptor tyrosine kinase 1)
- DHCR7 (7-dehydrocholesterol reductase)
- ELOVL6 (ELOVL fatty acid elongase 6)
- EREG (epiregulin)
- F13A1 (coagulation factor XIII A chain)
- F2 (coagulation factor II, thrombin)
- F2RL1 (F2R like trypsin receptor 1)
- F5 (coagulation factor V)
- FAT1 (FAT atypical cadherin 1)
- FBXL20 (F-box and leucine rich repeat protein 20)
- FDFT1 (farnesyl-diphosphate farnesyltransferase 1)
- FGFBP1 (fibroblast growth factor binding protein 1)
- FGFR4 (fibroblast growth factor receptor 4)
- FN1 (fibronectin 1)
- GABARAPL1 (GABA type A receptor associated protein like 1)
- GDF15 (growth differentiation factor 15)
- GINM1 (glycosylated integral membrane protein 1)
- GRN (granulin precursor)
- HGFAC (HGF activator)
- HLA-A (major histocompatibility complex, class I, A)
- HMGCR (3-hydroxy-3-methylglutaryl-CoA reductase)
- HMGCS1 (3-hydroxy-3-methylglutaryl-CoA synthase 1)
- HMOX1 (heme oxygenase 1)
- HRH1 (histamine receptor H1)
- HS3ST1 (heparan sulfate-glucosamine 3-sulfotransferase 1)
- HS6ST2 (heparan sulfate 6-O-sulfotransferase 2)
- HSPA13 (heat shock protein family A (Hsp70) member 13)
- IDI1 (isopentenyl-diphosphate delta isomerase 1)
- IFNGR1 (interferon gamma receptor 1)
- IGSF8 (immunoglobulin superfamily member 8)
- IL10RB (interleukin 10 receptor subunit beta)
- IL13RA1 (interleukin 13 receptor subunit alpha 1)
- IL6ST (interleukin 6 cytokine family signal transducer)
- ITM2B (integral membrane protein 2B)
- ITM2C (integral membrane protein 2C)
- JAG1 (jagged canonical Notch ligand 1)
- KMT2B (lysine methyltransferase 2B)
- KMT2C (lysine methyltransferase 2C)
- LAPTM4A (lysosomal protein transmembrane 4 alpha)
- LDLR (low density lipoprotein receptor)
- LPIN1 (lipin 1)
- LRIG2 (leucine rich repeats and immunoglobulin like domains 2)
- LRP10 (LDL receptor related protein 10)
- LRP11 (LDL receptor related protein 11)
- LSS (lanosterol synthase)
- LTBR (lymphotoxin beta receptor)
- MAP1LC3B2 (microtubule associated protein 1 light chain 3 beta 2)
- MFGE8 (milk fat globule EGF and factor V/VIII domain containing)
- MKNK2 (MAPK interacting serine/threonine kinase 2)
- MMP15 (matrix metallopeptidase 15)
- MSMO1 (methylsterol monooxygenase 1)
- MVK (mevalonate kinase)
- NBR1 (NBR1 autophagy cargo receptor)
- NCOA4 (nuclear receptor coactivator 4)
- NDFIP1 (Nedd4 family interacting protein 1)
- NDFIP2 (Nedd4 family interacting protein 2)
- NEO1 (neogenin 1)
- NPDC1 (neural proliferation, differentiation and control 1)
- NR4A2 (nuclear receptor subfamily 4 group A member 2)
- NRP1 (neuropilin 1)
- OSMR (oncostatin M receptor)
- PAH (phenylalanine hydroxylase)
- PCDH1 (protocadherin 1)
- PCSK9 (proprotein convertase subtilisin/kexin type 9)
- PDCD4 (programmed cell death 4)
- PLAUR (plasminogen activator, urokinase receptor)
- PLD3 (phospholipase D family member 3)
- PRNP (prion protein (Kanno blood group))
- PSAP (prosaposin)
- PTPRB (protein tyrosine phosphatase receptor type B)
- PTPRF (protein tyrosine phosphatase receptor type F)
- PTPRS (protein tyrosine phosphatase receptor type S)
- RHOB (ras homolog family member B)
- RNF13 (ring finger protein 13)
- RNF130 (ring finger protein 130)
- RNF149 (ring finger protein 149)
- SC5D (sterol-C5-desaturase)
- SCD (stearoyl-CoA desaturase)
- SDC4 (syndecan 4)
- SDCBP (syndecan binding protein)
- SEMA4B (semaphorin 4B)
- SERINC1 (serine incorporator 1)
- SERINC3 (serine incorporator 3)
- SERPINB8 (serpin family B member 8)
- SGMS2 (sphingomyelin synthase 2)
- SLC16A6 (solute carrier family 16 member 6)
- SLC20A1 (solute carrier family 20 member 1)
- SLC26A11 (solute carrier family 26 member 11)
- SLC30A1 (solute carrier family 30 member 1)
- SLC38A2 (solute carrier family 38 member 2)
- SLC49A4 (solute carrier family 49 member 4)
- SLC6A9 (solute carrier family 6 member 9)
- SLC7A1 (solute carrier family 7 member 1)
- SLC7A11 (solute carrier family 7 member 11)
- SLFN5 (schlafen family member 5)
- SPINT2 (serine peptidase inhibitor, Kunitz type 2)
- SQLE (squalene epoxidase)
- SQSTM1 (sequestosome 1)
- STC2 (stanniocalcin 2)
- TAX1BP1 (Tax1 binding protein 1)
- TM7SF2 (transmembrane 7 superfamily member 2)
- TMEM106B (transmembrane protein 106B)
- TMEM185B (transmembrane protein 185B)
- TMEM200A (transmembrane protein 200A)
- TMEM248 (transmembrane protein 248)
- TMEM59 (transmembrane protein 59)
- TMUB1 (transmembrane and ubiquitin like domain containing 1)
- TNFRSF10B (TNF receptor superfamily member 10b)
- TNFRSF10D (TNF receptor superfamily member 10d)
- TNFRSF12A (TNF receptor superfamily member 12A)
- TNFRSF1A (TNF receptor superfamily member 1A)
- TNFRSF21 (TNF receptor superfamily member 21)
- TNFSF9 (TNF superfamily member 9)
- TRIM2 (tripartite motif containing 2)
- UGCG (UDP-glucose ceramide glucosyltransferase)
- UNC5B (unc-5 netrin receptor B)
- UPP1 (uridine phosphorylase 1)
- VTN (vitronectin)
- ZDHHC9 (zDHHC palmitoyltransferase 9)
- ZNF624 (zinc finger protein 624)

Down-regulated or lower (145):
- AAGAB (alpha and gamma adaptin binding protein)
- AEN (apoptosis enhancing nuclease)
- ANLN (anillin, actin binding protein)
- ARL4C (ARF like GTPase 4C)
- ATAD5 (ATPase family AAA domain containing 5)
- AURKA (aurora kinase A)
- AURKB (aurora kinase B)
- BRCA1 (BRCA1 DNA repair associated)
- BRIP1 (BRCA1 interacting DNA helicase 1)
- BUB1 (BUB1 mitotic checkpoint serine/threonine kinase)
- CA8 (carbonic anhydrase 8 (inactive))
- CCDC138 (coiled-coil domain containing 138)
- CCDC170 (coiled-coil domain containing 170)
- CCNA1 (cyclin A1)
- CCNA2 (cyclin A2)
- CCNB1 (cyclin B1)
- CCNB2 (cyclin B2)
- CCNE2 (cyclin E2)
- CCNF (cyclin F)
- CDC20 (cell division cycle 20)
- CDC25B (cell division cycle 25B)
- CDC6 (cell division cycle 6)
- CDC7 (cell division cycle 7)
- CDCA5 (cell division cycle associated 5)
- CDCA7 (cell division cycle associated 7)
- CDK14 (cyclin dependent kinase 14)
- CENPF (centromere protein F)
- CENPM (centromere protein M)
- CEP55 (centrosomal protein 55)
- CIT (citron rho-interacting serine/threonine kinase)
- CKAP2 (cytoskeleton associated protein 2)
- CLSPN (claspin)
- CSRP2 (cysteine and glycine rich protein 2)
- CTNNAL1 (catenin alpha like 1)
- CTSZ (cathepsin Z)
- DCLRE1A (DNA cross-link repair 1A)
- DDX11 (DEAD/H-box helicase 11)
- DIAPH3 (diaphanous related formin 3)
- DLGAP5 (DLG associated protein 5)
- DNA2 (DNA replication helicase/nuclease 2)
- DONSON (DNA replication fork stabilization factor DONSON)
- DTL (denticleless E3 ubiquitin protein ligase adapter)
- DUOX1 (dual oxidase 1)
- E2F2 (E2F transcription factor 2)
- E2F7 (E2F transcription factor 7)
- ECT2 (epithelial cell transforming 2)
- ENC1 (ectodermal-neural cortex 1)
- ESCO2 (establishment of sister chromatid cohesion N-acetyltransferase 2)
- EXO1 (exonuclease 1)
- FAM111B (FAM111 trypsin like peptidase B)
- FBXO5 (F-box protein 5)
- FUCA1 (alpha-L-fucosidase 1)
- G2E3 (G2/M-phase specific E3 ubiquitin protein ligase)
- GATA2 (GATA binding protein 2)
- GLA (galactosidase alpha)
- GMNN (geminin DNA replication inhibitor)
- GSE1 (Gse1 coiled-coil protein)
- GTSE1 (G2 and S-phase expressed 1)
- HELLS (helicase, lymphoid specific)
- HMMR (hyaluronan mediated motility receptor)
- HPCAL4 (hippocalcin like 4)
- HPSE (heparanase)
- JPT1 (Jupiter microtubule associated homolog 1)
- KANK2 (KN motif and ankyrin repeat domains 2)
- KIF11 (kinesin family member 11)
- KIF18A (kinesin family member 18A)
- KIF20B (kinesin family member 20B)
- KIF22 (kinesin family member 22)
- KIFC1 (kinesin family member C1)
- KNL1 (kinetochore scaffold 1)
- LRR1 (leucine rich repeat protein 1)
- LZTS1 (leucine zipper tumor suppressor 1)
- MARCHF7 (membrane associated ring-CH-type finger 7)
- MCM10 (minichromosome maintenance 10 replication initiation factor)
- MCM8 (minichromosome maintenance 8 homologous recombination repair factor)
- MIS18A (MIS18 kinetochore protein A)
- MKLN1 (muskelin 1)
- MMACHC (metabolism of cobalamin associated C)
- MPHOSPH9 (M-phase phosphoprotein 9)
- MTFR2 (mitochondrial fission regulator 2)
- MYBL2 (MYB proto-oncogene like 2)
- NDRG2 (NDRG family member 2)
- NES (nestin)
- NPC2 (NPC intracellular cholesterol transporter 2)
- OBI1 (ORC ubiquitin ligase 1)
- PAIP2 (poly(A) binding protein interacting protein 2)
- PARPBP (PARP1 binding protein)
- PBK (PDZ binding kinase)
- PCLAF (PCNA clamp associated factor)
- PDSS1 (decaprenyl diphosphate synthase subunit 1)
- PIMREG (PICALM interacting mitotic regulator)
- PLK1 (polo like kinase 1)
- POLQ (DNA polymerase theta)
- PRC1 (protein regulator of cytokinesis 1)
- PRELID1 (PRELI domain containing 1)
- PRIM2 (DNA primase subunit 2)
- PRR11 (proline rich 11)
- PSRC1 (proline and serine rich coiled-coil 1)
- PTMA (prothymosin alpha)
- PTTG1 (PTTG1 regulator of sister chromatid separation, securin)
- RAD51 (RAD51 recombinase)
- RAD51AP1 (RAD51 associated protein 1)
- RAD54B (RAD54 homolog B)
- REEP1 (receptor accessory protein 1)
- RFLNB (refilin B)
- RHOBTB3 (Rho related BTB domain containing 3)
- RMI2 (RecQ mediated genome instability 2)
- RND3 (Rho family GTPase 3)
- RRM2 (ribonucleotide reductase regulatory subunit M2)
- SACK1D (scaffolding CK1 anchoring protein D)
- SAPCD2 (suppressor APC domain containing 2)
- SCARA3 (scavenger receptor class A member 3)
- SGO1 (shugoshin 1)
- SGO2 (shugoshin 2)
- SKP2 (S-phase kinase associated protein 2)
- SLBP (stem-loop histone mRNA binding protein)
- SMTN (smoothelin)
- SPDL1 (spindle apparatus coiled-coil protein 1)
- SUSD1 (sushi domain containing 1)
- SYDE1 (synapse defective Rho GTPase activating protein 1)
- SYTL3 (synaptotagmin like 3)
- TACC3 (transforming acidic coiled-coil containing protein 3)
- TCF3 (transcription factor 3)
- TK1 (thymidine kinase 1)
- TOP2A (DNA topoisomerase II alpha)
- TOR1AIP2 (torsin 1A interacting protein 2)
- TPM2 (tropomyosin 2)
- TPX2 (TPX2 microtubule nucleation factor)
- TRIB1 (tribbles pseudokinase 1)
- TTK (TTK protein kinase)
- TYMS (thymidylate synthetase)
- UBE2C (ubiquitin conjugating enzyme E2 C)
- UBE2S (ubiquitin conjugating enzyme E2 S)
- UBE2T (ubiquitin conjugating enzyme E2 T)
- UCK1 (uridine-cytidine kinase 1)
- UHRF1 (ubiquitin like with PHD and ring finger domains 1)
- USP37 (ubiquitin specific peptidase 37)
- WDR76 (WD repeat domain 76)
- WEE1 (WEE1 G2 checkpoint kinase)
- WSB2 (WD repeat and SOCS box containing 2)
- ZCRB1 (zinc finger CCHC-type and RNA binding motif containing 1)
- ZFPM1 (zinc finger protein, FOG family member 1)
- ZMYND19 (zinc finger MYND-type containing 19)
- ZNF296 (zinc finger protein 296)
- ZUP1 (zinc finger containing ubiquitin peptidase 1)

Set: NVP-BSK805
